Androgen insensitivity syndrome C0039585 human GSE3871 sample 415
Homo sapiens, Enrichr library Disease Perturbations from GEO

Study: GSE3871
Set type: genes differentially expressed in disease samples or models against controls
Resource: http://www.ncbi.nlm.nih.gov/geo/

Up-regulated or higher (273):
MIR503HG ANO4 PVT1 USP32 HEG1 TMEM259 SNTB1 TMEM131L ZBTB26 ENOX1 LY96 ITGB8 WLS PNCK CD200 CXCL6 RAC2 PAPSS2 SRPX2 BST1 SKIC3 CSGALNACT1 SLC40A1 NADK2 ZNF257
KIAA1671 LINC00673 ATP2C1 CCDC144CP FADS2 GOLM1 MAMDC2 TNIK LIMS1 CLDN4 TEF LOC100287042 LRIG1 ERMP1 CMAHP P3H2 ERO1A NAGLU LGALS9 SHTN1 RAMP2 C22orf39 SEL1L3 LOC100127947 RNASET2
TP53I3 NRXN3 USP2 PGM2L1 AGRN CYP1B1 PLXDC2 CDH2 LRP2 PML TMEM174 MMD C8orf33 CDH13 ARMC9 CTTNBP2 LOXL2 MSC KNDC1 CABP1 ZFPM2 SCRG1 SINHCAF RAB3A LOC102606465
CPED1 NCKIPSD TRIM24 MARCHF3 SPATS2 MAPK10 WSB1 SLC12A1 PLBD2 OPN3 AMIGO2 EDIL3 VWA8 MST1L PTPRF TIFA BHLHE41 CCDC24 ACSS1 AK2 DUSP26 NFKBIZ GKN2 VCAN-AS1 FZD8
MAPRE2 MAPRE3 MYO10 GCH1 MTUS1 NRP2 CRELD1 SLC1A1 WWC2 FNDC10 POFUT4 DEFB119 ATP6AP1 LRRC17 P4HA2 DAGLB ARMH4 PTPN14 METAP1D MANBA LOC100507477 LOC102724849 TJP2 MGARP SLC16A1
HMGCS1 BCAT1 PLS3 DCBLD2 LRRC32 TBC1D22B GSG1 CTIF SPARC RARRES2 SAMD11 PDE3B MB PKNOX2 ISLR LIPG HDAC9 RBM38 NEO1 GPR39 GLB1L KLF9 KLHL34 HK2 TFRC
HOMER1 NOTCH2NLA CCDC127 STC1 COL8A1 PLA2G12A SLC23A2 TLE1 EPDR1 TMEM25 DLK2 RAB31 SLC7A2 CELF2 FAM229A GLI2 MEX3B GLRA2 PSD3 BAIAP2L1 DHCR7 SEZ6L2 ITGA2 FILIP1L DDX60L
COL3A1 INAVA ACOX3 RBPJL RBM47 PREB ATP2A3 ARHGDIB FJX1 RHOBTB3 SLC9A7 BRWD1 PLOD2 LIMS4 CRADD BST2 ADAMTS12 INSIG1 PPP1R13L CAVIN2 DDHD2 PAMR1 PGK1 GOLGA8B ITM2B
UBE2O FGD6 PABPC4L TXNRD1 PPP1R14A SART1 CD2AP PPP1R13B ATL2 CCN4 SOX17 PFKFB3 ZNF200 APLN MICAL2 NCAM1 ID4 SFRP4 DPYSL4 RNF152 ADGRL2 MXRA7 ARL6IP1 DPH1 SPOCK1
BRPF3 BTBD3 SCD PTPN21 NFIB GRB2 TTLL12 CLEC2B C1orf198 VPS13A ADCY7 LYN ZSCAN31 ENC1 GNS BACH2 PDK1 DAPK1 TMEM200A AGPAT5 PDGFD ZNF292 ABCF1 SLC6A6 HAPLN1
LAMA1 GOLGA8A SYNGR1 ADGRL4 PELI1 SCARB1 TNFSF10 CD320 EEIG2 MAN1B1 ACSS3 FAP GRAMD1B APBB2 SLF2 TRPV2 CDK14 SEC16B LOC100506713 HSPA12A MCUB COL4A5 DEPP1

Down-regulated or lower (327):
ACOT7, ACVR2A, ACYP1, ADAM12, ADAMTS1, ADAMTS5, ADGRE5, ADIRF, ADK, AIMP1, AK4, AKAP12, ALDH1B1, ALDH3B1, ANKH, ANKRD22, ANLN, ANXA2, APBA1, APCDD1L, AQP1, ARHGAP23, ARHGAP28, ARHGEF1, ARHGEF39,
ARHGEF40, ARSI, ASPN, ATL1, ATP2B4, AUTS2, BAIAP2, BBOX1-AS1, BEND6, BMAL2, BMPER, C12orf75, C1orf216, C8orf88, CACNB4, CALHM2, CAMK2N1, CARD11, CATSPERG, CAV1, CBLN3, CCDC71L, CDH6, CENPM, CEP85,
CHN1, CHST2, CIT, CITED2, CLCF1, CLMP, CNRIP1, CNTN3, COL12A1, COL7A1, COL8A2, COQ2, COX11, CRISPLD1, CRLF1, CSPG4, CSRP2, CTHRC1, CXCL12, CYB561, DAG1, DBNDD2, DCHS1, DDX52, DENND2A,
DKK1, DMRT2, DOP1B, DPH3, DPYD, DSP, DUSP6, EBF1, ECM2, EFNB2, ELL2, ELN, EML1, EMP2, ENPP2, ENTREP1, EOGT, EPC2, EPHA4, FAM217B, FANCM, FERMT2, FGD4, FGF14, FHL1,
FIBIN, FLNB, FLNC, FLT1, FMN2, FOXD1, FOXF2, FRAS1, FZD7, GALNT15, GALNT5, GAS1, GATA2, GEM, GLI3, GPATCH4, GPRC5A, GRIA1, GSEC, GSTM5, HDAC6, HES2, HJURP, HMG20B, HMGB1,
HOXA11, HSPA13, IFIT5, IFT80, IGF2BP3, IGFBP5, IKBKB, IL11RA, INPP5F, IRAG1, IRF2, IRX3, ITGA4, ITGA7, ITGB3BP, ITPR3, JAK1, JCAD, KCTD15, KIAA0930, KIAA1217, KISS1, KITLG, KLF4, KLF6,
KRT74, LACTB2, LIMCH1, LINC01119, LINC01133, LMCD1, LOC100286986, LOC100506606, LOC100506860, LOC158402, LOC284336, LOC286191, LOC730101, LPAR1, LRRC37A6P, LRRC39, LRRN3, LUM, MAN1A1, MAP1B, MAP3K20, MARCKS, MASP1, MCM8-AS1, MEGF6,
MEIS2, MFAP2, MFAP5, MICAL1, MKX, MN1, MOCS1, MOXD1, MRGPRF, MRPL17, MRPS10, MS4A8, MTR, MYLK, MYOCD, NAV2, NET1, NEXN, NHSL1-AS1, NLGN1, NPR3, NTRK2, NXPH3, OGN, PAIP2B,
PAPPA, PAPPA-AS1, PARP11, PCDH18, PCLAF, PCOLCE2, PDCD6, PDE12, PDE4B, PDE8B, PHYHD1, PI16, PIK3R1, PITX2, PLCB4, PLPP3, PMEPA1, PODN, PPP2R3A, PPP3CA-DT, PRR5-ARHGAP8, PRRT2, PRRX1, PRRX2, PRSS12,
PRUNE2, PSEN2, PSG2, PTCD2, PTGIS, PTPRU, PTTG1, PUDP, RAB11FIP2, RAB23, RABGAP1, RALGPS2, RBMS1, REV3L, RGMB, RGMB-AS1, RIOK2, RNF150, RNF169, RPS6KA2, RRAS2, RXRA, S1PR3, SACS, SAMM50,
SARS1, SBSPON, SCARA3, SCUBE3, SEMA5A, SEPTIN11, SERINC2, SERPINB9P1, SFMBT1, SGCD, SHOX2, SIRAL2, SLC25A35, SLC27A5, SLC29A1, SMC6, SMIM10, SMPDL3A, SNX15, SNX9, SOWAHC, SPATA2, SQOR, SSX2IP, STAM2,
STON1, STX3, SUGCT, SV2B, SYN1, SYNPO2, TACC2, TCEAL7, TCF7, TCIM, TDRD6, TDRKH, TEAD1, TES, THBS1, THY1, TIGD2, TIMP3, TMEM119, TMEM216, TNFAIP8, TNFRSF11B, TOLLIP, TOM1L1, TPX2,
TRAF3IP2, TRAM2-AS1, TRDMT1, TRIM74, TRNP1, TSPOAP1, TUBB4A, TWIST1, UBASH3B, UHRF1, WEE1, WIPF1, WNT2, WNT4, WNT5A, WNT5B, XTBD1, XYLT1, YJU2, ZCCHC24, ZDHHC5, ZFHX4, ZFP37, ZIM2, ZNF233,
ZNF783, ZWINT
